# CCNA2

Organism: Homo sapiens
Source: Harmonizome dataset LINCS L1000 CMAP CRISPR Knockout Consensus Signatures
Set type: gene perturbation
Association: gene-gene associations by differential expression of gene A following perturbation of gene B
Measurement: gene expression by L1000 assay

cyclin A2. The protein encoded by this gene belongs to the highly conserved cyclin family, whose members are characterized by a dramatic periodicity in protein abundance through the cell cycle. Cyclins function as regulators of CDK kinases. Different cyclins exhibit distinct expression and degradation patterns which contribute to the temporal coordination of each mitotic event. In contrast to cyclin A1, which is present only in germ cells, this cyclin is expressed in all tissues tested. This cyclin binds and activates CDC2 or CDK2 kinases, and thus promotes both cell cycle G1/S and G2/M transitions. [provided by RefSeq, Jul 2008] (NCBI Entrez Gene Database, 890)

Increased expression (250):
IFI27, IFI6, ISG15, MX1, MXRA5, IFIT1, RRAGD, FBLN1, GPNMB, CDKN1A, IFI44L, TNFSF10, CCNE2, XIC, C3, ASS1, IFI44, CXCL8, PLAAT3, SLC20A1, SPINK1, SRPX, ADIRF, CSRP2, CFB,
AKR1B1, SCPEP1, MICB, LGALS3BP, PLAAT4, PCLAF, IFIT3, LXN, HSPB8, OAS1, GPR137B, BST2, PDGFRL, GNAS, IFT25, CHST15, S100A10, COL14A1, PARP12, PLAT, OAS3, NIBAN1, PBLD, AKAP12, AMIGO2,
SLC2A10, PSCA, ASPN, ECM1, FABP4, MFAP5, EFHD1, ANXA4, TST, SEMA3C, GSTM3, REG1A, DCN, COL4A1, AKR1C3, COL5A2, SULT1C2, MELK, TNFRSF10B, GPX1, DUSP5, TCIM, TNFSF13B, S100A8, PAPSS2,
PSMB9, TSPAN1, TPD52, IRF7, ARHGAP29, APOD, AGTR1, GPRC5A, STC1, OAS2, TAP1, ACTA2, TNFAIP2, FN1, CLEC3B, APLP2, PRDX2, FSTL1, NXN, MYH10, XAF1, FHL1, LGALS1, WLS, DPYSL2,
RIGI, FXYD3, TGFA, ALDH1A3, UBR7, CTSK, RSAD2, ADGRF5, SAMD4A, PBX3, ITGAV, SPON2, ASAP2, TRIB2, QPCT, THBS2, GPX3, UBE2L6, MLLT11, BLNK, MT1E, HLA-B, SCGB2A2, PPIF, TSPO,
ABHD3, MAF, CD36, ADH1B, FAM111A, COLEC12, IFI16, GREM1, IFITM1, TACSTD2, NPIPB3, ITGB4, GOLM1, SIK1, SP110, ZNF91, SGK1, TUFT1, MME, HERC5, ECM2, PXDC1, ANXA10, GLRX, PTGER4,
SS18L1, MX2, OPTN, CXCL14, PLXNA1, CENPU, ADAMTS5, GOLGA8H, IRF9, PSMB8, IFIT2, TJP2, HLA-C, MAN1C1, INAVA, AZGP1, CYP1B1, ZWINT, GDF15, ORC6, AOX1, MITF, RAB9A, OSBPL2, PPP1R3C,
SAT1, TTC39A, TSPAN8, SLC43A3, DEGS1, SLC2A6, MGLL, PLXNB2, SFRP4, TPST2, MDK, OGN, SMCO4, PXMP2, DEFB1, MT1X, HIP1R, RUNX1, NUP210, EGFL6, BRCA1, CAPG, G0S2, CAV2, SSPN,
CAV1, GRN, FBLN2, ELK3, TM7SF2, CFD, OASL, IDH2, MYO1B, GSN, OXCT1, ASAP1, EIF5A, HPGD, VAMP8, GADD45A, CCNA2, OSBPL3, SAMD9, FHL2, RRM2, PHYH, HLA-F, RCBTB2, C1orf115,
ZNF93, CDC25A, FNBP1L, MYBL2, MXRA7, THY1, PDGFRA, CYBA, LHFPL6, DDX60, KRT8, DAB2, SLC35E3, SPINT1, VCL, ADCY9, CYP4B1, CILP, SWAP70, ITPR3, SGCE, EMP1, GCNT3, MMP7, AGR2

Decreased expression (248):
KIF20A, PLK1, CDC20, DLGAP5, RAD23B, MAGEA3, DEPDC1, UBE2S, ODC1, RPS4Y1, PSRC1, MAGEA12, ASPM, ID1, CENPE, NEK2, BUB1, CDCA3, HMMR, EREG, PBK, PRMT1, NPM3, PTPRZ1, WNT5A,
KIF18A, AURKA, BCLAF1, S100A12, MRPL58, CDKN3, UGT2B17, AUTS2, EIF1AY, BIRC5, NAA15, SLC7A11, NELL2, CENPF, LMNB1, MED28, MAD2L1, E2F5, SPC25, PPID, PRAME, ABCE1, NUCKS1, TPX2, PARPBP,
TAF9B, SRP72, DBF4, CDCA8, RBMX, NDC80, GRIA2, MMP12, CDC42, HMBS, GAL, GEMIN2, OLFM1, PRPF19, COPS4, ESR1, KIF4A, BCHE, PCSK1, HNRNPA0, AP1AR, DLK1, CENPA, RPS5, TAF15,
KRAS, DLEU1, OIP5, CXCL9, TTK, FUS, EXOSC9, NUDT6, ATG5, MAGEA1, CCR7, KDM5D, FABP7, CEMIP, KPNA2, USP7, CDC25C, NUP37, DSC2, GZMB, MRPS30, NOX1, KIF14, GPR88, PDAP1,
MAP2K6, DIRAS3, EXOC5, SRSF1, CIRBP, PHB2, CNGB1, UBE2D3, FBL, INTS12, APEX1, ISOC2, PTTG1, XCL1, SET, TRIM28, COMMD10, SFPQ, HMGB2, FKBP10, NDC1, ZNF750, TMEM158, GYPA, NETO2,
PITX2, GTF2H4, AMMECR1, GNAO1, EIF4E, SLC27A5, COQ2, KIF1B, ARL4A, CCNB2, FOXG1, ASCL1, CCT4, SSX1, YME1L1, SATB2, CHST2, CDA, CHI3L1, PRR16, SINHCAF, ELL2, SKA1, RAD23A, SORL1,
CEACAM8, CD1E, ANP32B, GTF2I, GPHN, MNDA, CEP55, MAGEA4, NECTIN3, MRTO4, SLC6A15, ANKRD10, CD200, NREP, HSPA5, NAPG, SI, WDR12, CLCA1, MRPL12, RRP15, SEPHS1, PUF60, FAM86B1, NUDT21,
L1TD1, LARP7, GPR37, LANCL2, ARMCX2, IFRD2, GAP43, HMGB1, MKI67, ARHGAP11A, FOCAD, MAGEB2, SLC5A6, RCHY1, CDC123, GNA13, ANO1, PLCB4, RRS1, MRPL3, CHTOP, ILF2, EPAS1, TACC3, PTTG3P,
GADD45GIP1, GDI2, ANAPC10, BORA, RPRD1A, CASC3, RIOX2, TBL1X, TMA16, HNRNPH1, OXSM, TPTE, FABP6, KIF23, GPN1, MATR3, TFB2M, CCT6A, ODAM, CLCN3, KAT8, UFSP2, BRD8, PNO1, SEC24D,
SERPINB3, FZD3, TMEM267, CAPRIN1, PTP4A1, CCDC59, SCRG1, AQP4, ILK, ASNS, LIG3, CYP39A1, TRA2B, MAPKAPK5-AS1, PBX1, DARS2, WDR74, SLAMF7, SRSF3, SNCA, RSL1D1, PIMREG, PSMD10

Link: https://ncbi.nlm.nih.gov/gene/890
